Gene list: CPC006 HCC515 24H-akti-1/2-9.1
Species: Homo sapiens
Database: Enrichr library LINCS L1000 Chem Pert
Set type: genes differentially expressed after treatment with a drug or compound
Resource: https://clue.io/

Up-regulated or higher (60):
ABI2, ACD, ACO2, ADCY3, ALG12, AMELY, AOX1, ARHGAP12, ARID4B, ATG13, ATN1, BRD3OS, CA3, CBFA2T2, CBX4, CDC40, CEP76, CFAP68, CHAC1, CHRDL1, COL19A1, CPD, CXCR4, DBI, DDX4,
DENR, DLGAP4, EI24, ENTREP3, FSD1, GNB5, GRIK1, HUNK, IGHM, IL16, INF2, ING1, INO80B, INPP5B, IPPK, ITGB1BP1, KDM4A, KLHL27, KLHL9, MARS1, MISP, NAXD, NOTCH1, NPAS2, NPRL3,
OSBPL7, PWP1, SOS2, TAF6, TAX1BP1, TCP11L1, TJAP1, TRIM13, WASHC3, WNT6

Down-regulated or lower (41):
- JMJD6 (jumonji domain containing 6, arginine demethylase and lysine hydroxylase)
- DDR1 (discoidin domain receptor tyrosine kinase 1)
- CD55 (CD55 molecule (Cromer blood group))
- ALOX12 (arachidonate 12-lipoxygenase, 12S type)
- CAT (catalase)
- CDKN2D (cyclin dependent kinase inhibitor 2D)
- CENPM (centromere protein M)
- ADAM3A (ADAM metallopeptidase domain 3A (pseudogene))
- SPX (spexin hormone)
- PDIA6 (protein disulfide isomerase family A member 6)
- CALCB (calcitonin related polypeptide beta)
- ATXN1 (ataxin 1)
- GFI1B (growth factor independent 1B transcriptional repressor)
- STAT5B (signal transducer and activator of transcription 5B)
- ACSBG1 (acyl-CoA synthetase bubblegum family member 1)
- ALAD (aminolevulinate dehydratase)
- IGFBP2 (insulin like growth factor binding protein 2)
- GCAT (glycine C-acetyltransferase)
- HLA-DMA (major histocompatibility complex, class II, DM alpha)
- CD84 (CD84 molecule)
- PIP4K2B (phosphatidylinositol-5-phosphate 4-kinase type 2 beta)
- ERN1 (endoplasmic reticulum to nucleus signaling 1)
- OXCT1 (3-oxoacid CoA-transferase 1)
- BMX (BMX non-receptor tyrosine kinase)
- CAPRIN2 (caprin family member 2)
- CCNF (cyclin F)
- CFAP298 (cilia and flagella associated protein 298)
- AP1M2 (adaptor related protein complex 1 subunit mu 2)
- SMC4 (structural maintenance of chromosomes 4)
- CLDN7 (claudin 7)
- CASP10 (caspase 10)
- AMH (anti-Mullerian hormone)
- ADSS2 (adenylosuccinate synthase 2)
- GGTLC2 (gamma-glutamyltransferase light chain 2)
- EED (embryonic ectoderm development)
- CD53 (CD53 molecule)
- AKT1 (AKT serine/threonine kinase 1)
- ST3GAL5 (ST3 beta-galactoside alpha-2,3-sialyltransferase 5)
- CTRB2 (chymotrypsinogen B2)
- COASY (Coenzyme A synthase)
- ARL4C (ARF like GTPase 4C)
